# cephaeline

Organism: Homo sapiens
Source: Harmonizome dataset LINCS L1000 CMAP Chemical Perturbation Consensus Signatures
Set type: small molecule perturbation
Association: gene-small molecule associations by differential expression of gene following small molecule perturbation
Measurement: gene expression by L1000 assay

Increased expression (54):
TIPARP, GADD45B, JUN, NFKBIA, PTBP2, RELB, H2BC11, EGR1, CLK4, YTHDC1, THUMPD2, ARID4B, PSPC1, FOS, EIF2B2, WDR33, NAA16, POLR3C, PRKRIP1, UIMC1, ATF3, CNTRL, HES1, ALKBH1, YJU2B,
JUNB, H2BC12, RSRC2, TRMT13, H2AC6, ATAD2B, DDB2, SUPT20H, NFKBIE, ING3, UPF3B, IER2, ZNF140, ZNF274, CNOT4, SNW1, MKLN1, MTF2, KDM5B, BCL3, AKAP8L, CCNA2, TOGARAM1, IKBKE, NGDN,
SNAPC1, CCL15, CYP1A1, PHF21A

Decreased expression (9):
HSPA8 NAGA EIF4EBP1 ENTREP3 TUBB2A PGAM1 GNPTAB FOXRED2 TUBA1B
